Gene list: SA-424755
Species: Homo sapiens
Database: Harmonizome dataset LINCS L1000 CMAP Chemical Perturbation Consensus Signatures
Set type: small molecule perturbation
Association: gene-small molecule associations by differential expression of gene following small molecule perturbation
Measurement: gene expression by L1000 assay

Increased expression (2):
RPS4Y1, CSNK1E
